AA-80-IA90_1uM
Homo sapiens, Harmonizome dataset NIBR DRUG-seq U2OS MoA Box Gene Expression Profiles

Dose=1uM, Ethyl 4-amino-2-(methylthio)pyrimidine-5-carboxylate, CDK Inhibitors targeting CCND2, CCND3 (Novartis, 222666)

Link: https://pubchem.ncbi.nlm.nih.gov/compound/222666
Set type: drug perturbation
Association: gene-drug perturbation associations by differential expression of gene following drug perturbation
Measurement: gene expression by RNA-seq

Increased expression (3):
RPS13 RHOG RPL35
